Organism: Homo sapiens
Source: Harmonizome dataset LINCS L1000 CMAP CRISPR Knockout Consensus Signatures
Set type: gene perturbation
Association: gene-gene associations by differential expression of gene A following perturbation of gene B
Measurement: gene expression by L1000 assay

Increased expression (249):
MAGEA3, MX1, TNFSF10, TNFAIP2, AUTS2, PDGFA, CRK, IFI44L, NLRP2, CEACAM5, MMD, HSPA6, FXYD3, IDO1, PELI1, OAS3, HSPB8, MID1, GPX2, WARS1, SFRP1, TBX3, RGS2, GBP2, KLF6,
SMAD3, TIAM1, CPA3, VRK2, ST6GALNAC2, TFAP2C, RGS5, TUBB6, EGR1, CBX1, ACKR3, OAS2, IFITM1, MTUS1, OAS1, HILPDA, SH3BP4, IFIT3, DNAJA3, JCHAIN, SPR, CARD10, SCGB2A1, BST2, DOCK9,
GAL, SASH1, PSMD11, HNRNPA2B1, ASXL2, PCNA, RASIP1, ASS1, GUSBP3, TCF4, TM4SF1, RGS13, NASP, CXCL10, NR2F6, CRYAB, UGP2, SLC12A2, ADAM10, EZR, UNC13B, STC1, VWF, PCSK5, HNRNPM,
ANXA3, LHFPL2, MCM5, IFI27, MAGEA12, CD200, PDHA1, MNAT1, GABRE, RIGI, PXDN, FABP5, LRP4, FXYD5, TALDO1, YWHAE, PIGG, RSAD2, RBPMS, AGR2, MGLL, TMT1A, ISLR, AKR1C3, MCM2,
ITGA6, RTP4, MET, APOLD1, COL5A2, KDM3A, TYMP, DNAJA1, TFF3, RPS6KA5, CCNB2, PTPRN2, ATF3, ADIRF, CASP10, ETS1, PARP12, SNX11, AZGP1, GSTP1, SOX9, CDC42EP4, APOC1, HERC6, GALNT6,
SYNPO, SLCO4A1, ADCY9, KRT18, SETD5, FGFR3, MTF2, DUOX2, CXCL11, NRCAM, SPINT2, GBP1, ANO10, NFE2L3, MPHOSPH8, SERPINB5, CDK5RAP3, AOPEP, TBL1XR1, NKTR, PGBD5, NES, CA12, TLE1, CARMIL1,
OCRL, CSRP2, FLT1, KRT15, MALL, EIF5, P4HA2, OGT, HIC2, SORD, FCGBP, ATP9A, FOXF1, MMP10, F3, ABCG1, PDZD2, CSRP1, ST6GAL1, SPRR3, AFF1, CDH17, PLAAT3, RSRP1, PFKFB3,
TUBB4B, PJA1, PMM2, PIR, NOP56, U2AF1, PTPRZ1, STAP2, AK1, RREB1, ZNF586, SIRT3, ZNF665, L1TD1, TMEM100, ANXA2P2, PSME4, POLA1, TNFAIP1, NPIPB3, PCBP1, ATF7IP, OFD1, CASK, SKIC8,
MCAM, EGLN3, RAB9A, ZNF395, WDR43, PAQR4, BIK, H2BC5, TAP1, PNN, ATP8B1, TRIM14, TBC1D4, MAP4K4, RUNX3, NR4A1, ITSN2, GRK5, TCF12, ZNF160, CACNA1D, ALOX15B, RBM39, YWHAQ, TNFRSF21,
BAG3, SEMA3F, SERPINB9, COL4A6, KDM7A, ARAP3, ERAP2, NDNF, IRF7, MYO5C, CD40, GPRC5A, HK2, CXCR4, KANK1, TFCP2, MX2, TUBB2A, DACH1, S100A11, TTC39A, KCNK1, XAF1, CXCL1

Decreased expression (249):
CYP1B1, TIMM9, PEG3, CHP1, HLA-DQA1, PCP4, DENND2D, NPY, GAPDH, CCN3, NIBAN1, THBS1, GNAS, SNHG32, EPHA4, GRIA2, C1orf54, P4HA1, LGALS1, PTP4A1, CXCL12, MRPS16, ACTA2, PRAME, GRB14,
FGF9, TXNIP, TAF15, PDGFC, WASF1, EMX2, NFATC3, STAG3, RGS4, RAB33A, MFF, TM7SF2, RAI14, PPP3CB, PGAM1, TMEM45A, ANXA10, CPVL, FOXC1, DPYD, PENK, CCL5, PCSK1N, SRPX, C3,
SLC25A4, PLN, IL13RA2, MMP1, HAMP, TMX4, AMDHD2, CCNB1IP1, SV2A, IGFBP5, AHR, SFTPB, PRR7, TDO2, PRKACB, TIMP1, DSP, NOSIP, CCL19, AGL, GLOD4, AGA, MAMLD1, KIF1A, ARMCX1,
CCL21, SLC27A5, NKG7, ZIC1, MEN1, MAP2K5, ARL6IP5, WT1, TSNAX, SNAP25, ADH1B, GUCY1B1, HOXC6, ZFPM2, GOT1, FAM162A, H2AC25, ARID4A, MT3, CTNND1, CSTA, DPH5, HNMT, FTH1, NRGN,
F5, TBXA2R, SERPINB2, ENPP4, HACD3, PRDX3, EREG, BAG2, ENO2, TCEAL1, CCDC85B, CRISPLD2, EIF3L, KCTD12, LILRA2, TAGLN3, SCG5, HACD1, GAS7, NT5E, NINJ2, ACAT1, GAS1, FCN1, TCL1A,
BANK1, EFHC2, NPM3, PRUNE2, CNPY3, CST3, LEPR, MREG, NELL1, SNCA, CCNG1, TSPYL5, HOPX, LETMD1, APOC2, PHACTR1, PNMA8A, RWDD1, SSR4, EVI2A, FSD1, ADAM9, HCRTR1, HTRA1, GPER1,
SLC47A1, VDAC3, CEMIP, SELL, SLC25A14, GNG7, SYT11, OSBPL8, EIF3E, PRKCB, TIMM22, NRIP1, CAMLG, CALHM2, CDH2, ICAM2, MPC1, DCUN1D4, NKX2-2, CD300A, GLUD1, FBXO21, PRMT1, BMP4, TRIM8,
LST1, SPOCK1, PCSK1, RAB11FIP2, SH3BGRL, ATP6V0A4, DPEP3, PROM1, DES, MEIS1, CNIH3, LGALS2, RAB5C, IARS2, SFTPA2, KCNMA1, RCAN2, BCHE, KRR1, DLEU1, GAMT, RNF167, AGTR1, GYPC, ATP1A1,
FLNA, GTPBP8, HERPUD1, TOR1A, GPX3, CASP2, CHI3L1, PDLIM7, PCOLCE2, PRELID3B, COL11A1, ACAP1, ARHGEF9, QSOX1, NR1D2, CSDE1, CNIH1, KAT8, ABHD4, ARL5A, ME2, CYP4A11, ZNF365, IGF2BP3, PSAT1,
COMMD8, TAGLN, VGF, ASCC1, NDP, ZFAND1, HMGN4, CDC14B, RTN3, VPS26A, RLIG1, TOX, DEGS1, ISOC2, TMEM14B, ORC4, CD2, MTMR6, PTGER3, HAL, CAMK2N1, OVGP1, TXNDC9, FERMT2

Gene list: ZWINT
ZW10 interacting kinetochore protein. This gene encodes a protein that is clearly involved in kinetochore function although an exact role is not known. It interacts with ZW10, another kinetochore protein, possibly regulating the association between ZW10 and kinetochores. The encoded protein localizes to prophase kinetochores before ZW10 does and it remains detectable on the kinetochore until late anaphase. It has a uniform distribution in the cytoplasm of interphase cells. Alternatively spliced transcript variants encoding different isoforms have been found for this gene. [provided by RefSeq, Jul 2008] (NCBI Entrez Gene Database, 11130)
Link: https://ncbi.nlm.nih.gov/gene/11130
